CPC014 HCC515 6H-stock2s-79598-10.0
Homo sapiens, Enrichr library LINCS L1000 Chem Pert

Set type: genes differentially expressed after treatment with a drug or compound
Resource: https://clue.io/

Up-regulated or higher (30):
ATP2B2, CACYBP, CCNC, CD4, CPSF7, DPT, GDI2, HSPG2, ITPR2, KCND3, LSM14A, MARS1, NPM1, PLSCR2, PLSCR4, PLXDC1, PPP1R14B, PRX, PTK2B, RPA1, RREB1, SERPINB13, SLC22A1, SLC29A1, SLC30A10,
SLC38A6, SLITRK2, SPINK2, SPPL2B, SQLE

Down-regulated or lower (22):
- CACNB1 (calcium voltage-gated channel auxiliary subunit beta 1)
- CDK16 (cyclin dependent kinase 16)
- EIF5A (eukaryotic translation initiation factor 5A)
- ERG28 (ergosterol biosynthesis 28 homolog)
- TFDP1 (transcription factor Dp-1)
- GREM2 (gremlin 2, DAN family BMP antagonist)
- ELP1 (elongator acetyltransferase complex subunit 1)
- FBXO9 (F-box protein 9)
- DDX19A (DEAD-box helicase 19A)
- PCM1 (pericentriolar material 1)
- CLEC7A (C-type lectin domain containing 7A)
- GNA15 (G protein subunit alpha 15)
- OGDH (oxoglutarate dehydrogenase)
- ARHGAP33 (Rho GTPase activating protein 33)
- RBCK1 (RANBP2-type and C3HC4-type zinc finger containing 1)
- AKR1C1 (aldo-keto reductase family 1 member C1)
- CCL18 (C-C motif chemokine ligand 18)
- AGK (acylglycerol kinase)
- ANK2 (ankyrin 2)
- MELK (maternal embryonic leucine zipper kinase)
- CALCRL (calcitonin receptor like receptor)
- ATN1 (atrophin 1)
